Organism: Homo sapiens
Source: BioGRID ORCS
Library: CRISPRn (Zhong, 2021) (CRISPRn, knockout, Cas9)
Format: Pool, phenotype screen
Genes scored: 17766
Analysis: RIGER
Hit criterion: Score.1 (RIGER score) < 0.01
Study: Liang Y (2021), PMID 33523994

Hits (14):
- PPIA (peptidylprolyl isomerase A): RIGER score 5.06e-05
- OCLN (occludin): RIGER score 6.6e-05
- CLDN1 (claudin 1): RIGER score 0.000126
- CD81 (CD81 molecule): RIGER score 0.000283
- ELAVL1 (ELAV like RNA binding protein 1): RIGER score 0.000911
- TRIM26 (tripartite motif containing 26): RIGER score 0.00131
- FAM3C (FAM3 metabolism regulating signaling molecule C): RIGER score 0.00496
- CSNK1A1 (casein kinase 1 alpha 1): RIGER score 0.00526
- GATA4 (GATA binding protein 4): RIGER score 0.00624
- VGLL4 (vestigial like family member 4): RIGER score 0.00712
- FBL (fibrillarin rRNA 2'-O-methyltransferase): RIGER score 0.00734
- RUBCNL (rubicon like autophagy enhancer): RIGER score 0.0076
- DNMT1 (DNA methyltransferase 1): RIGER score 0.00788
- RBFOX3 (RNA binding fox-1 homolog 3): RIGER score 0.00922

Screen: Increased resistance to virus in Huh-7.5, Virus: Hepatitis C Virus 0.1 MOI
Authors screened for genes whose KO results in decreased infection by HCV, suggesting the gene is essential for HCV infection
Cells: Huh-7.5 (Huh-7 Cell)
Setup: Virus Exposure, 30 Days, Virus: Hepatitis C Virus 0.1 MOI
Phenotype: response to virus
